Gene list: CPC016 A375 6H-BRD-K80348542-10.0
Species: Homo sapiens
Database: Enrichr library LINCS L1000 Chem Pert
Set type: genes differentially expressed after treatment with a drug or compound
Resource: https://clue.io/

Up-regulated or higher (130):
- ABCA5 (ATP binding cassette subfamily A member 5)
- ABCC6 (ATP binding cassette subfamily C member 6)
- ACKR4 (atypical chemokine receptor 4)
- ACTN1 (actinin alpha 1)
- ADAMTS7 (ADAM metallopeptidase with thrombospondin type 1 motif 7)
- AIFM1 (apoptosis inducing factor mitochondria associated 1)
- ALDH7A1 (aldehyde dehydrogenase 7 family member A1)
- AMDHD2 (amidohydrolase domain containing 2)
- ANGPTL2 (angiopoietin like 2)
- ANKRD10 (ankyrin repeat domain 10)
- ANXA4 (annexin A4)
- AQP1 (aquaporin 1 (Colton blood group))
- ARHGAP35 (Rho GTPase activating protein 35)
- ARHGEF4 (Rho guanine nucleotide exchange factor 4)
- ARID5B (AT-rich interaction domain 5B)
- ATAD3A (ATPase family AAA domain containing 3A)
- ATP11A (ATPase phospholipid transporting 11A)
- ATP2B3 (ATPase plasma membrane Ca2+ transporting 3)
- ATP2C1 (ATPase secretory pathway Ca2+ transporting 1)
- ATPAF2 (ATP synthase mitochondrial F1 complex assembly factor 2)
- ATXN10 (ataxin 10)
- AURKA (aurora kinase A)
- BAIAP2 (BAR/IMD domain containing adaptor protein 2)
- BAP1 (BRCA1 associated deubiquitinase 1)
- BCLAF1 (BCL2 associated transcription factor 1)
- BLMH (bleomycin hydrolase)
- C11orf71 (chromosome 11 open reading frame 71)
- C1orf116 (chromosome 1 open reading frame 116)
- C1orf54 (chromosome 1 open reading frame 54)
- CA4 (carbonic anhydrase 4)
- CACNG4 (calcium voltage-gated channel auxiliary subunit gamma 4)
- CACNG5 (calcium voltage-gated channel auxiliary subunit gamma 5)
- CALM1 (calmodulin 1)
- CALU (calumenin)
- CARMIL1 (capping protein regulator and myosin 1 linker 1)
- CCDC59 (coiled-coil domain containing 59)
- CCL25 (C-C motif chemokine ligand 25)
- CCND2 (cyclin D2)
- CD44 (CD44 molecule (IN blood group))
- CENPF (centromere protein F)
- CEP57 (centrosomal protein 57)
- CHD8 (chromodomain helicase DNA binding protein 8)
- COPZ2 (coat protein complex I subunit zeta 2)
- CREB1 (cAMP responsive element binding protein 1)
- CSNK2A1 (casein kinase 2 alpha 1)
- CUX1 (cut like homeobox 1)
- CYP4A11 (cytochrome P450 family 4 subfamily A member 11)
- DDX17 (DEAD-box helicase 17)
- DGCR11 (DiGeorge syndrome critical region gene 11)
- DGKA (diacylglycerol kinase alpha)
- DNAAF2 (dynein axonemal assembly factor 2)
- DSTN (destrin, actin depolymerizing factor)
- EHD2 (EH domain containing 2)
- EI24 (EI24 autophagy associated transmembrane protein)
- ELAC2 (elaC ribonuclease Z 2)
- EN1 (engrailed homeobox 1)
- EPB41L2 (erythrocyte membrane protein band 4.1 like 2)
- FAM149B1 (family with sequence similarity 149 member B1)
- FAM174C (family with sequence similarity 174 member C)
- FGA (fibrinogen alpha chain)
- FGF5 (fibroblast growth factor 5)
- FGF6 (fibroblast growth factor 6)
- FLAD1 (flavin adenine dinucleotide synthetase 1)
- FOXA2 (forkhead box A2)
- FRY (FRY microtubule binding protein)
- FUT3 (fucosyltransferase 3 (Lewis blood group))
- FZD8 (frizzled class receptor 8)
- GALNS (galactosamine (N-acetyl)-6-sulfatase)
- GALNT2 (polypeptide N-acetylgalactosaminyltransferase 2)
- GARRE1 (granule associated Rac and RHOG effector 1)
- GGA2 (golgi associated, gamma adaptin ear containing, ARF binding protein 2)
- GGCX (gamma-glutamyl carboxylase)
- GIN1 (gypsy retrotransposon integrase 1)
- GK2 (glycerol kinase 2)
- GP5 (glycoprotein V platelet)
- GPR107 (G protein-coupled receptor 107)
- GUF1 (GTP binding elongation factor GUF1)
- GYPA (glycophorin A (MNS blood group))
- GZMA (granzyme A)
- H2BC4 (H2B clustered histone 4)
- HAVCR1 (hepatitis A virus cellular receptor 1)
- HDAC6 (histone deacetylase 6)
- HDGFL3 (HDGF like 3)
- HEG1 (heart development protein with EGF like domains 1)
- HFE (homeostatic iron regulator)
- HGD (homogentisate 1,2-dioxygenase)
- HNF4G (hepatocyte nuclear factor 4 gamma)
- HOMER2 (homer scaffold protein 2)
- HOXA10 (homeobox A10)
- HOXD1 (homeobox D1)
- HSF1 (heat shock transcription factor 1)
- IL13RA1 (interleukin 13 receptor subunit alpha 1)
- IPO13 (importin 13)
- JADE2 (jade family PHD finger 2)
- JPT2 (Jupiter microtubule associated homolog 2)
- KIF5C (kinesin family member 5C)
- KLHL21 (kelch like family member 21)
- KRT10 (keratin 10)
- LAP3 (leucine aminopeptidase 3)
- MAP2K5 (mitogen-activated protein kinase kinase 5)
- MRPL19 (mitochondrial ribosomal protein L19)
- NABP1 (nucleic acid binding protein 1)
- NFIB (nuclear factor I B)
- NOS3 (nitric oxide synthase 3)
- ODR4 (odr-4 GPCR localization factor homolog)
- OGFRL1 (opioid growth factor receptor like 1)
- P4HA2 (prolyl 4-hydroxylase subunit alpha 2)
- P4HTM (prolyl 4-hydroxylase, transmembrane)
- PPP1CC (protein phosphatase 1 catalytic subunit gamma)
- PRCP (prolylcarboxypeptidase)
- PTPRF (protein tyrosine phosphatase receptor type F)
- PWP1 (PWP1 homolog, endonuclein)
- RAB3GAP2 (RAB3 GTPase activating non-catalytic protein subunit 2)
- RAC2 (Rac family small GTPase 2)
- RAD50 (RAD50 double strand break repair protein)
- RAD9A (RAD9 checkpoint clamp component A)
- RASA1 (RAS p21 protein activator 1)
- REG1CP (regenerating family member 1 gamma, pseudogene)
- RHOV (ras homolog family member V)
- RNF167 (ring finger protein 167)
- SYK (spleen associated tyrosine kinase)
- SZRD1 (SUZ RNA binding domain containing 1)
- TAF1A (TATA-box binding protein associated factor, RNA polymerase I subunit A)
- TCERG1 (transcription elongation regulator 1)
- TCF3 (transcription factor 3)
- TLCD3A (TLC domain containing 3A)
- UBQLN2 (ubiquilin 2)
- UTP14A (UTP14A small subunit processome component)
- XBP1 (X-box binding protein 1)
- ZNF91 (zinc finger protein 91)

Down-regulated or lower (98):
ACAA1, ADAM17, ADH5, AGPAT2, AKAP9, ALDH9A1, ALDOA, ANKRD12, ANXA2P2, ANXA9, APOA1, ARHGAP25, ASPN, ATP5MG, ATP6V0A1, BCKDHB, BHLHE40, BRD3OS, CASK, CASKIN2, CD81, CDHR1, CEBPE, CEND1, CENPC,
CEP97, CLEC1B, CLEC2B, CLN3, CLTA, COPB2, CPSF7, CRB1, CRK, CROCC, CRY2, CRYBB1, CSF2RA, CTNNA1, DAXX, DBR1, DHRS2, DICER1, DNAJB1, DNAJC7, DNPH1, DOCK6, DTL, EBP, EGFR,
EML3, EP300, ERLIN1, FAM182B, FERMT2, FRMPD4, GABRR2, GAPDH, GTF3A, HEPH, HFE, HMGN5, HNRNPD, HRH4, HSPH1, HUS1, IGF2R, IGFALS, INF2, ING1, ITGA2, JMJD7, LIG1, LINC00574, LINC01565,
MELK, METRN, NEU2, NGRN, NPHS2, NUMA1, OGT, OLFML2B, OR10J1, OR7C1, PDLIM1, PLEKHM1, PPP1R15A, PUF60, RAB21, RETREG2, RFX5, RPL39L, RUVBL1, STAT5B, TMEM258, TNFAIP8, VCAN
